Ivermectin-7.5 mg/kg in CMC-Rat-Liver-5d
Rattus norvegicus, Enrichr library DrugMatrix

Set type: genes differentially expressed in rat or human cells and tissues after a compound
Resource: https://ntp.niehs.nih.gov/drugmatrix/

Up-regulated or higher (311):
Psmb2, Lcat, Hebp1, Ndufb8, Sephs2, Stard10, Itm2c, Prdx1, Pgrmc1, Hsd17b2, Fgf9, Ndfip1, Macrod1, Igfbp2, Gamt, Abcc2, Ftcd, Nubp1, Abcb6, Pc, Sds, Dstn, Apoa5, Sult1e1, Slc19a2,
Cpn1, Abat, Ppp1ca, Cp, Azgp1, Rps17, Bsg, Nr3c1, Rpl6, Khk, Smpdl3a, Ctsc, Gnmt, Sigmar1, Rps20, Comt, Arf5, Glyatl2, Pef1, Gls2, Vegfa, Id3, Akr1d1, Icam1, Slc10a1,
Adora3, Amacr, Serpina3c, Sft2d2, Ssr3, Serpind1, Rab29, Perp, Atp5mf, Pdia4, Rida, Cth, Stmp1, Vtn, Gclm, Apoa2, Cdc50a, Atp6v0b, Dmgdh, Acox2, Mrps5, C5h1orf210, Hoga1, Gnpnat1, Rarres2,
Rpl39, Cstb, Cyp2a2, Cyp2e1, Tarbp2, Ppm1a, Pold4, Hp, Fabp7, Cpb2, Cox7b, Asgr1, Net1, Nipsnap3a, Hpn, Mtor, Slc2a2, Ppp4r3a, Acadm, Hhex, Kmt2b, Lrp11, Serp1, Crym, Cyp3a18,
Adra2b, Prodh1, Uqcrc2, Pecr, Pgap6, Ccs, Akap4, Gch1, Smim14, P4hb, Thnsl2, Ndufa5, Hsd3b7, Fbp1, Tmem53, Hmga2, Spag9, Rnf139, Selenof, Grhpr, Abca8a, Fmc1, LOC682398, LOC120101643, Hsd17b10,
Glod5, Mbl1, Dram2, Pcca, Trappc6a, Aox1, Ltap1, Hao2, Fndc3a, Ube2b, Lrp1, Cpq, Slco1a1, Cfi, Masp2, Asgr2, Mrps23, Ammecr1l, Pdia5, Cyp51, Birc2, Atp5mc1, Nptxr, Dapk1, Dhtkd1,
Mpc1, Higd2a, Oaf, Fmo5, Plg, Hmgcs1, Tmem205, Srsf11, Sdf2l1, Vkorc1, Fbxo9, Pabir1, Cycs, Ppm1b, Scp2, Fads1, Ei24, Cyp2c6, Helz2, Kat2b, Pemt, Pfdn5, Churc1, Abcb11, Unc5a,
C3, Vps51, Mcee, Aldh6a1, Proc, Cpeb4, Ccdc126, Ugp2, Rps15, Serpina3m, Ctbs, Rbbp7, Tbca, Plbd2, Mgst1, Htra1, Anapc11, Nek7, Enpp2, C4bpa, Pdk1, Srsf5, Agxt2, UGT1A6, Septin2,
Dcxr, Cyb5a, Serpina11, RGD1309362, Nrep, Inhbe, Mrpl53, Selenbp1, Commd6, Mrps25, Baat, Msmo1, Psme1, Pccb, Prelid1, Timm13, Ypel3, Ahcy, Tspan12, Txn1, Klkb1, Gne, Rpsa, Trir, Selenop,
Atp5mc2, Slc6a13, Tmem256, Psmb3, Prodh2, Cbr4, Ugt2b15, Mat1a, Nit2, Tmt1a, Cela1, Slc37a4, Srd5a1, Fads2, Cmbl, Hacl1, CES5, Lipc, Tm4sf4, Gjb1, Serpina7, Mrpl32, Osgin1, Cyp4f6, Pbld1,
Naxd, Orm1, Psme2, Cmpk1, Slc66a2, Lamtor2, Slc25a30, Lypla1, Dio1, Pld2, Iah1, Myh9, Emc3, Aadat, Sqor, Atp5f1c, Eci3, Gemin6, Slpi, Fgb, Cdh1, Psmb7, Rpl10, RGD1565157, Pnrc2,
Bet1, Idi1, Rcl1, Sft2d1, Fth1, Smad5, Psmb4, Pdcd6ip, Stac3, Prkd3, Cdo1, Sec22b, Rbp1, Cd302, Ang, Tmed2, Erlin1, Acp3, Timm10, Atp5f1d, Foxa2, Rab5if, Prdx4, Adh4, Inmt,
Kdelr1, Maob, Dpyd, Fabp1, C1s, Nlgn2, Tmem223, Serpina3n, Rdh5, Gdi2, Ephx1

Down-regulated or lower (289):
Acaa1b, Acaa2, Acadl, Acly, Acox1, Acp2, Acsl1, Acsl4, Acta2, Acy1, Adamts1, Adh1c, Adipor2, Adtrp, Akr1a1, Akr1c14, Akr7a3, Alad, Alas2, Alb, Aldh3a2, Amfr, Ankrd13c, Apoa1, Apoc1,
Apoe, Arg1, Arl2bp, Arl8b, Atf3, Atp2b1, Atp5f1a, Atp5mc3, Atp5pb, Atp5po, Atp6ap2, Avpr1a, Bckdhb, Bkgd, Btg2, Bzw1, C1qbp, C4bpb, C9, Ca3, Ccdc47, Ccl6, Cd14, Cd63, Cdc42,
Cdh17, Cdip1, Cfl1, Cideb, Cisd3, Clpx, Col4a1, Copz1, Cox19, Cpt1a, Creg1, Crot, Csad, Cxcl12, Cyp1a2, Cyp2c22, Cyp3a23-3a1, Cyp7a1, Dab2ip, Ddx6, Degs1, Depp1, Dgat2, Dnajc15, Dusp3,
Echdc2, Eef1b2, Egfr, Ehhadh, Eif2s2, Enc1, Erp29, Esd, Etnk1, F10, Fam98a, Fasn, Fbxo7, Fcgrt, Fcna, Fetub, Fgfr2, Flna, Fundc1, G0s2, G6pc1, Gabarap, Gars1, Gbe1, Gc,
Gck, Gclc, Gda, Gk, Glul, Gsta2, Gstm1, Gstt3, Gys2, Hadh, Hadhb, Herpud1, Hibadh, Hmgn1, Hsd17b6, HSD3B, Hspa8, Hspe1, Ibsp, Ifrd1, Igfbp3, Immt, Ip6k1, Isca2, Itih3,
Itpa, Kctd6, Klf6, Klf9, Pnp, Kynu, Ldha, Ldhal1, Lman1, LOC120102456, LOC685548, Ltbp4, Lypla2, Macroh2a1, Mdh1, Mfsd2a, Mgat3, Mgat4b, Mgmt, Mif, Mrfap1, Mrpl28, Mrpl30, Mrps12, Mrps16,
Mrps35, Msl2, Msrb1, Mtarc2, Napa, Ndufa3, Ndufb10, Ndufb5, Ndufb7, Nedd8, Nme2, Notch2, Nqo1, Nr1h4, Nsun2, Nupr1, Ola1, Osbpl9, P2ry2, Pacc1, Pah, Pck1, Pdia3, Pex13, Pgam1,
Pgk1, Pgrmc2, Phb2, Pigr, Pitpnb, Pkig, Pklr, Plpp3, Pmpca, Pmvk, Pnpla2, Pnrc1, Polg2, Pon1, Ppa1, Ppcs, Ppp1r3c, Prdx2, Prpsap2, Psma4, Psma5, Psma6, Psmc1, Psmc5, Psmd2,
Psmg1, Ptpn11, Pts, Pttg1ip, Puf60, Pxmp4, Rab6a, Rack1, Retsat, RGD1561181, RGD1563521, RGD1564906, Rheb, Rnase4, Rpl10a, Rpl12, Rpl29, Rpl32, Rps11, Rps3a, Rps6, Rps8, Sar1b, Secisbp2l, Selenoh,
Selenow, Sert1, Slc22a1, Slc25a10, Slc25a25, Slc38a2, Smpd1, Snrpel1, Snx3, Sod1, Sparc, Spp2, Sptbn1, Srrm2, St3gal6, Stat3, Stbd1, Stmn1, Sts, Stt3b, Sub1, Sult1a1, Sult2a1, Dst, Sumo3,
Swi5, Tcp1, Tent2, Tfrc, Thada, Timm8a1, Tmed7, Tmed9, Tmem147, Tmem14c, Tmem150a, Tmem97, Tob2, Tprg1l, Tpt1, Tram1, Trap1, Tsc22d1, Tsc22d3, Tsku, Tspan31, Tst, Ttc13, Ttn, Tubb4b,
Ubqln1, Upb1, Uqcrh, Urah, Urod, Vdac2, Vdac3, Wdfy1, Xpo7, Xylb, Ybx3, Zfp354a, Zfp36, Znrf1
